Gallic acid (hydrate)_NCI-H2347
Homo sapiens, Harmonizome dataset Tahoe Therapeutics Tahoe 100M Perturbation Atlas

Gallic acid (hydrate) perturbation in NCI-H2347 cell line (Tahoe Therapeutics)

Set type: drug perturbation
Association: gene-drug perturbation associations by differential expression of gene following drug perturbation
Measurement: gene expression by RNA-seq

Increased expression (100):
- IGFBP3 (insulin like growth factor binding protein 3)
- TSC22D2 (TSC22 domain family member 2)
- ERO1A (endoplasmic reticulum oxidoreductase 1 alpha)
- PABPC1 (poly(A) binding protein cytoplasmic 1)
- HSP90B1 (heat shock protein 90 beta family member 1)
- RNF145 (ring finger protein 145)
- SLC2A3 (solute carrier family 2 member 3)
- FAM13A (family with sequence similarity 13 member A)
- UBA6 (ubiquitin like modifier activating enzyme 6)
- ERRFI1 (ERBB receptor feedback inhibitor 1)
- MAP4K5 (mitogen-activated protein kinase kinase kinase kinase 5)
- RBPJ (recombination signal binding protein for immunoglobulin kappa J region)
- USP3 (ubiquitin specific peptidase 3)
- MSN (moesin)
- FTH1 (ferritin heavy chain 1)
- GPRC5A (G protein-coupled receptor class C group 5 member A)
- CCNL1 (cyclin L1)
- FXR1 (FMR1 autosomal homolog 1)
- SSBP2 (single stranded DNA binding protein 2)
- VEGFA (vascular endothelial growth factor A)
- PLOD2 (procollagen-lysine,2-oxoglutarate 5-dioxygenase 2)
- ANXA5 (annexin A5)
- UGCG (UDP-glucose ceramide glucosyltransferase)
- DSPP (dentin sialophosphoprotein)
- KTN1 (kinectin 1)
- HSPD1 (heat shock protein family D (Hsp60) member 1)
- FNBP1L (formin binding protein 1 like)
- ADAM9 (ADAM metallopeptidase domain 9)
- BHLHE40 (basic helix-loop-helix family member e40)
- FOSL1 (FOS like 1, AP-1 transcription factor subunit)
- RIOK3 (RIO kinase 3)
- RPS6 (ribosomal protein S6)
- CAPZA2 (capping actin protein of muscle Z-line subunit alpha 2)
- MATR3 (matrin 3)
- SEMA3B (semaphorin 3B)
- MIER1 (MIER1 transcriptional regulator)
- DHX15 (DEAH-box helicase 15)
- PDIA3 (protein disulfide isomerase family A member 3)
- ARRDC3 (arrestin domain containing 3)
- RAD23B (RAD23 nucleotide excision repair protein B)
- QKI (QKI, KH domain containing RNA binding)
- RIPK2 (receptor interacting serine/threonine kinase 2)
- NUP58 (nucleoporin 58)
- KMT2E (lysine methyltransferase 2E (inactive))
- HILPDA (hypoxia inducible lipid droplet associated)
- CDK17 (cyclin dependent kinase 17)
- HIF1A (hypoxia inducible factor 1 subunit alpha)
- TBC1D12 (TBC1 domain family member 12)
- BNIP3L (BCL2 interacting protein 3 like)
- LRRC58 (leucine rich repeat containing 58)
- STAM (signal transducing adaptor molecule)
- CNOT6L (CCR4-NOT transcription complex subunit 6 like)
- CBX1 (chromobox 1)
- IFIT3 (interferon induced protein with tetratricopeptide repeats 3)
- KDM1A (lysine demethylase 1A)
- SPAG9 (sperm associated antigen 9)
- MYO1B (myosin IB)
- ZNF292 (zinc finger protein 292)
- HSP90AB1 (heat shock protein 90 alpha family class B member 1)
- MXI1 (MAX interactor 1, dimerization protein)
- MTHFD2 (methylenetetrahydrofolate dehydrogenase (NADP+ dependent) 2, methenyltetrahydrofolate cyclohydrolase)
- PDIA6 (protein disulfide isomerase family A member 6)
- RAB18 (RAB18, member RAS oncogene family)
- YWHAQ (tyrosine 3-monooxygenase/tryptophan 5-monooxygenase activation protein theta)
- PATL1 (PAT1 homolog 1, processing body mRNA decay factor)
- DHX9 (DExH-box helicase 9)
- ATG3 (autophagy related 3)
- SLC5A3 (solute carrier family 5 member 3)
- KHDRBS3 (KH RNA binding domain containing, signal transduction associated 3)
- EDIL3 (EGF like and discoidin domains 3)
- DYRK1A (dual specificity tyrosine phosphorylation regulated kinase 1A)
- AKAP12 (A-kinase anchoring protein 12)
- FBXL3 (F-box and leucine rich repeat protein 3)
- UBE2Q2 (ubiquitin conjugating enzyme E2 Q2)
- MLF1 (myeloid leukemia factor 1)
- CDC73 (cell division cycle 73)
- FAM162A (family with sequence similarity 162 member A)
- RYBP (RING1 and YY1 binding protein)
- NPEPPS (aminopeptidase puromycin sensitive)
- DST (dystonin)
- CCL28 (C-C motif chemokine ligand 28)
- TMBIM6 (transmembrane BAX inhibitor motif containing 6)
- TMED10 (transmembrane p24 trafficking protein 10)
- IPO7 (importin 7)
- RLF (RLF zinc finger)
- FEM1C (fem-1 homolog C)
- UACA (uveal autoantigen with coiled-coil domains and ankyrin repeats)
- MXD1 (MAX dimerization protein 1)
- CAMSAP2 (calmodulin regulated spectrin associated protein family member 2)
- TFG (trafficking from ER to golgi regulator)
- MAP1LC3B (microtubule associated protein 1 light chain 3 beta)
- LNPK (lunapark, ER junction formation factor)
- PLIN2 (perilipin 2)
- FERMT2 (FERM domain containing kindlin 2)
- WTAP (WT1 associated protein)
- CPNE8 (copine 8)
- NUB1 (negative regulator of ubiquitin like proteins 1)
- SCAF4 (SR-related CTD associated factor 4)
- IFIT2 (interferon induced protein with tetratricopeptide repeats 2)
- ARF6 (ARF GTPase 6)

Decreased expression (100):
TMSB10, UBC, FTL, PTMA, TPT1, EXT1, POTEF, GAPDH, ACTG1, RPS27A, S100A6, RPL23, RPS3, ZSWIM6, LPP, KRT7, TM4SF1, SAMD4A, AHNAK, RPL34, ERBIN, IFI6, IFI27, RPL9, RPLP2,
ASPH, LAMC2, FBXO32, RPL37A, RPL37, HNRNPH1, CALR, SEC31A, CALM2, RPS8, RACK1, ITGA2, CCND1, HLA-B, VCL, SMURF1, RPL19, RPS17, EIF1, RPS19, TRIO, HLA-A, RAB7A, RPS29, NPM1,
ALCAM, LMO7, FLNB, ENO1, CTNND1, RPL31, LDHA, RPS21, RPL35A, DCBLD2, RPL12, RPS24, LMNA, ABL2, RPS13, ARHGAP5, LAMB3, TPI1, SLC38A1, GOLGA4, MYO1E, AP3B1, EPCAM, MYL6, BASP1,
WSB1, UQCRB, ARL6IP1, DTNA, DSCAM, NIPBL, LOC112694756, CALU, HSPA5, RPL15, FNIP1, PLSCR1, ENO2, RCOR1, ACTN4, HSP90AA1, GOLGB1, SDC4, PKM, EEF1D, MYO6, SH3KBP1, IFITM1, CSNK1A1, BLZF1
